Organism: Homo sapiens
Source: Harmonizome dataset LINCS L1000 CMAP Signatures of Differentially Expressed Genes for Small Molecules
Set type: small molecule perturbation
Association: gene-small molecule associations by differential expression of gene following small molecule perturbation
Measurement: gene expression by L1000 assay

Increased expression (62):
- 1060P11.3
- ACKR3 (atypical chemokine receptor 3)
- ARL4C (ARF like GTPase 4C)
- AUTS2 (activator of transcription and developmental regulator AUTS2)
- BAG3 (BAG cochaperone 3)
- BID (BH3 interacting domain death agonist)
- C1QB (complement C1q B chain)
- CEP57 (centrosomal protein 57)
- CHORDC1 (cysteine and histidine rich domain containing 1)
- COL11A1 (collagen type XI alpha 1 chain)
- COL3A1 (collagen type III alpha 1 chain)
- CTSK (cathepsin K)
- CXCL14 (C-X-C motif chemokine ligand 14)
- DDIT4 (DNA damage inducible transcript 4)
- DEFB4A (defensin beta 4A)
- DICER1 (dicer 1, ribonuclease III)
- DNAJA1 (DnaJ heat shock protein family (Hsp40) member A1)
- DNAJB1 (DnaJ heat shock protein family (Hsp40) member B1)
- DNAJB4 (DnaJ heat shock protein family (Hsp40) member B4)
- DNAJB6 (DnaJ heat shock protein family (Hsp40) member B6)
- ELK3 (ETS transcription factor ELK3)
- EPHA3 (EPH receptor A3)
- ESR1 (estrogen receptor 1)
- FXR1 (FMR1 autosomal homolog 1)
- GALNT6 (polypeptide N-acetylgalactosaminyltransferase 6)
- GNA15 (G protein subunit alpha 15)
- HSP90AA1 (heat shock protein 90 alpha family class A member 1)
- HSP90AB1 (heat shock protein 90 alpha family class B member 1)
- HSP90B1 (heat shock protein 90 beta family member 1)
- HSPA1A (heat shock protein family A (Hsp70) member 1A)
- HSPA2 (heat shock protein family A (Hsp70) member 2)
- HSPA6 (heat shock protein family A (Hsp70) member 6)
- HSPA8 (heat shock protein family A (Hsp70) member 8)
- HSPB1 (heat shock protein family B (small) member 1)
- HSPD1 (heat shock protein family D (Hsp60) member 1)
- HSPE1 (heat shock protein family E (Hsp10) member 1)
- HSPH1 (heat shock protein family H (Hsp110) member 1)
- IER5 (immediate early response 5)
- IFI16 (interferon gamma inducible protein 16)
- IFI27 (interferon alpha inducible protein 27)
- IFI44 (interferon induced protein 44)
- IFI44L (interferon induced protein 44 like)
- IFI6 (interferon alpha inducible protein 6)
- ISG15 (ISG15 ubiquitin like modifier)
- MCUR1 (mitochondrial calcium uniporter regulator 1)
- MYO1B (myosin IB)
- NEDD9 (neural precursor cell expressed, developmentally down-regulated 9)
- NR3C1 (nuclear receptor subfamily 3 group C member 1)
- NRIP1 (nuclear receptor interacting protein 1)
- PCOLCE (procollagen C-endopeptidase enhancer)
- PDZK1IP1 (PDZK1 interacting protein 1)
- PLAU (plasminogen activator, urokinase)
- PSMD10 (proteasome 26S subunit, non-ATPase 10)
- RGS1 (regulator of G protein signaling 1)
- ROBO1 (roundabout guidance receptor 1)
- SMAD3 (SMAD family member 3)
- TDO2 (tryptophan 2,3-dioxygenase)
- TES (testin LIM domain protein)
- TNFSF10 (TNF superfamily member 10)
- TRA2A (transformer 2 alpha homolog)
- XAF1 (XIAP associated factor 1)
- XIST (X inactive specific transcript)

Decreased expression (85):
- ADAMTS5 (ADAM metallopeptidase with thrombospondin type 1 motif 5)
- AKIRIN1 (akirin 1)
- ANK2 (ankyrin 2)
- ANXA6 (annexin A6)
- APOD (apolipoprotein D)
- BASP1 (brain abundant membrane attached signal protein 1)
- BHLHE41 (basic helix-loop-helix family member e41)
- CBR3 (carbonyl reductase 3)
- CCL19 (C-C motif chemokine ligand 19)
- CCL21 (C-C motif chemokine ligand 21)
- CD200 (CD200 molecule)
- CDC25A (cell division cycle 25A)
- CHI3L1 (chitinase 3 like 1)
- CLC (Charcot-Leyden crystal galectin)
- CLGN (calmegin)
- CPA3 (carboxypeptidase A3)
- CSF2RB (colony stimulating factor 2 receptor subunit beta)
- CST1 (cystatin SN)
- CTSG (cathepsin G)
- CXCL13 (C-X-C motif chemokine ligand 13)
- CYP1B1 (cytochrome P450 family 1 subfamily B member 1)
- DCT (dopachrome tautomerase)
- DEFA4 (defensin alpha 4)
- DNAJA3 (DnaJ heat shock protein family (Hsp40) member A3)
- DNAJC12 (DnaJ heat shock protein family (Hsp40) member C12)
- EGR3 (early growth response 3)
- ENO1 (enolase 1)
- ENO2 (enolase 2)
- FBN1 (fibrillin 1)
- FCER1A (Fc epsilon receptor Ia)
- GATA2 (GATA binding protein 2)
- GCH1 (GTP cyclohydrolase 1)
- GEM (GTP binding protein overexpressed in skeletal muscle)
- GREB1 (growth regulating estrogen receptor binding 1)
- GREM1 (gremlin 1, DAN family BMP antagonist)
- HBD (hemoglobin subunit delta)
- HES1 (hes family bHLH transcription factor 1)
- HHEX (hematopoietically expressed homeobox)
- HOXB6 (homeobox B6)
- IER3 (immediate early response 3)
- IGFBP5 (insulin like growth factor binding protein 5)
- LAMA3 (laminin subunit alpha 3)
- LRRC17 (leucine rich repeat containing 17)
- LTF (lactotransferrin)
- MAP1B (microtubule associated protein 1B)
- MAPK1IP1L (mitogen-activated protein kinase 1 interacting protein 1 like)
- MPO (myeloperoxidase)
- NPY (neuropeptide Y)
- NPY1R (neuropeptide Y receptor Y1)
- NQO1 (NAD(P)H quinone dehydrogenase 1)
- NRN1 (neuritin 1)
- PEG10 (paternally expressed 10)
- PLA2G2A (phospholipase A2 group IIA)
- PLPP1 (phospholipid phosphatase 1)
- PPIF (peptidylprolyl isomerase F)
- PPL (periplakin)
- PUF60 (poly(U) binding splicing factor 60)
- RARRES1 (retinoic acid receptor responder 1)
- RCAN1 (regulator of calcineurin 1)
- RTN1 (reticulon 1)
- S100A9 (S100 calcium binding protein A9)
- S100P (S100 calcium binding protein P)
- SATB1 (SATB homeobox 1)
- SCGB1D2 (secretoglobin family 1D member 2)
- SCGB2A2 (secretoglobin family 2A member 2)
- SDC2 (syndecan 2)
- SERPINA1 (serpin family A member 1)
- SLC26A2 (solute carrier family 26 member 2)
- SLC27A2 (solute carrier family 27 member 2)
- SNAP25 (synaptosome associated protein 25)
- STMN2 (stathmin 2)
- TACSTD2 (tumor associated calcium signal transducer 2)
- TF (transferrin)
- TFF1 (trefoil factor 1)
- TFF3 (trefoil factor 3)
- TGFBR2 (transforming growth factor beta receptor 2)
- TGFBR3 (transforming growth factor beta receptor 3)
- TIMM9 (translocase of inner mitochondrial membrane 9)
- TIPARP (TCDD inducible poly(ADP-ribose) polymerase)
- TMPRSS3 (transmembrane serine protease 3)
- TNC (tenascin C)
- TPSAB1 (tryptase alpha/beta 1)
- TPSB2 (tryptase beta 2)
- UBE2E1 (ubiquitin conjugating enzyme E2 E1)
- ZMIZ1 (zinc finger MIZ-type containing 1)

Gene set: BRD-A19500257_geldanamycin_SKBR3_3_h_0.04_um
